Organism: Homo sapiens
Source: Harmonizome dataset Carcinogenome Chemical Perturbation Carcinogenicity Signatures
Set type: small molecule perturbation
Association: gene-small molecule perturbation associations by differential expression of gene following small molecule perturbation
Measurement: gene expression by L1000 assay

Increased expression (31):
PPARG, PHKG2, STIMATE, PEX11A, STK10, MAP7, HOXA10, EPN2, DYRK3, NOTCH1, PLS1, RXYLT1, MYBL2, STAP2, CHN1, RFNG, PPP1R13B, UBQLN2, SRC, SSBP2, EVL, PER3, CHMP6, CEP57, CSK,
CROT, HLA-DRA, CD40, TNIP2, BRINP3, MREG

Decreased expression (28):
HSD17B11, CDKN1B, IARS2, TARBP1, CCNB2, KDM3A, DHRS7, PLK1, PCCB, ITFG1, PLEKHJ1, SLC35F2, CCNB1, TLE1, SLC7A5, MAP4K4, C2CD5, TES, CD320, VDAC1, GOLT1B, TLR4, SLC35B1, ZNF586, SLC2A14,
STEAP3, OXA1L, RBM34

Set: CRCGN010_HEPG2_24H:L04
edaravone 5.03 um perturbation at 24 h in HEPG2 (Carcinogenome)
